# Clobetasol propionate_LOX-IMVI

Organism: Homo sapiens
Source: Harmonizome dataset Tahoe Therapeutics Tahoe 100M Perturbation Atlas
Set type: drug perturbation
Association: gene-drug perturbation associations by differential expression of gene following drug perturbation
Measurement: gene expression by RNA-seq

Clobetasol propionate perturbation in LOX-IMVI cell line (Tahoe Therapeutics)

Increased expression (100):
- FN1 (fibronectin 1)
- TANC2 (tetratricopeptide repeat, ankyrin repeat and coiled-coil containing 2)
- CD109 (CD109 molecule)
- MT2A (metallothionein 2A)
- FNDC3B (fibronectin type III domain containing 3B)
- HMGA2 (high mobility group AT-hook 2)
- MT1E (metallothionein 1E)
- MT1X (metallothionein 1X)
- FKBP5 (FKBP prolyl isomerase 5)
- MYOF (myoferlin)
- GAPDH (glyceraldehyde-3-phosphate dehydrogenase)
- IRS2 (insulin receptor substrate 2)
- CAST (calpastatin)
- ANKRD28 (ankyrin repeat domain 28)
- HIPK2 (homeodomain interacting protein kinase 2)
- ABCA1 (ATP binding cassette subfamily A member 1)
- PTPN1 (protein tyrosine phosphatase non-receptor type 1)
- UBR5 (ubiquitin protein ligase E3 component n-recognin 5)
- HSP90AB1 (heat shock protein 90 alpha family class B member 1)
- PLIN2 (perilipin 2)
- LPP (LIM domain containing preferred translocation partner in lipoma)
- BCL6 (BCL6 transcription repressor)
- CAV1 (caveolin 1)
- EEF1A1 (eukaryotic translation elongation factor 1 alpha 1)
- AKAP13 (A-kinase anchoring protein 13)
- KLF7 (KLF transcription factor 7)
- MSN (moesin)
- ATP1A4 (ATPase Na+/K+ transporting subunit alpha 4)
- MAN2A1 (mannosidase alpha class 2A member 1)
- PTPN14 (protein tyrosine phosphatase non-receptor type 14)
- PPP2R2C (protein phosphatase 2 regulatory subunit Bgamma)
- SSBP2 (single stranded DNA binding protein 2)
- HELZ (helicase with zinc finger)
- TMX4 (thioredoxin related transmembrane protein 4)
- ZMYND8 (zinc finger MYND-type containing 8)
- ADGRB3 (adhesion G protein-coupled receptor B3)
- RASAL2 (RAS protein activator like 2)
- MYO1B (myosin IB)
- STXBP5 (syntaxin binding protein 5)
- GBE1 (1,4-alpha-glucan branching enzyme 1)
- BNC2 (basonuclin zinc finger protein 2)
- TXNIP (thioredoxin interacting protein)
- RYBP (RING1 and YY1 binding protein)
- UGP2 (UDP-glucose pyrophosphorylase 2)
- RPL7 (ribosomal protein L7)
- RPS18 (ribosomal protein S18)
- HIF1A (hypoxia inducible factor 1 subunit alpha)
- NUP58 (nucleoporin 58)
- ERO1A (endoplasmic reticulum oxidoreductase 1 alpha)
- BDNF (brain derived neurotrophic factor)
- CDK19 (cyclin dependent kinase 19)
- LDHA (lactate dehydrogenase A)
- FAT4 (FAT atypical cadherin 4)
- ADAMTS9 (ADAM metallopeptidase with thrombospondin type 1 motif 9)
- ATP2B1 (ATPase plasma membrane Ca2+ transporting 1)
- YBX1 (Y-box binding protein 1)
- HIPK3 (homeodomain interacting protein kinase 3)
- ZNF292 (zinc finger protein 292)
- EIF4G2 (eukaryotic translation initiation factor 4 gamma 2)
- TRAM1 (translocation associated membrane protein 1)
- DDAH1 (dimethylarginine dimethylaminohydrolase 1)
- AGTPBP1 (ATP/GTP binding carboxypeptidase 1)
- TSC22D3 (TSC22 domain family member 3)
- MDM2 (MDM2 proto-oncogene)
- TSC22D2 (TSC22 domain family member 2)
- SCAF4 (SR-related CTD associated factor 4)
- PPME1 (protein phosphatase methylesterase 1)
- RPL3 (ribosomal protein L3)
- NCKAP1 (NCK associated protein 1)
- EGLN1 (egl-9 family hypoxia inducible factor 1)
- NNMT (nicotinamide N-methyltransferase)
- EIF4G1 (eukaryotic translation initiation factor 4 gamma 1)
- SOD2 (superoxide dismutase 2)
- RPL21 (ribosomal protein L21)
- STK17B (serine/threonine kinase 17b)
- RALGAPA2 (Ral GTPase activating protein catalytic subunit alpha 2)
- FLNA (filamin A)
- IL1R1 (interleukin 1 receptor type 1)
- TMEM123 (transmembrane protein 123)
- CLIC4 (CLIC family member 4)
- DYNC2H1 (dynein cytoplasmic 2 heavy chain 1)
- RERE (arginine-glutamic acid dipeptide repeats)
- KLF9 (KLF transcription factor 9)
- ZEB2 (zinc finger E-box binding homeobox 2)
- COL12A1 (collagen type XII alpha 1 chain)
- ASAP1 (ArfGAP with SH3 domain, ankyrin repeat and PH domain 1)
- NPM1 (nucleophosmin 1)
- FLRT2 (fibronectin leucine rich transmembrane protein 2)
- CNOT1 (CCR4-NOT transcription complex subunit 1)
- PCMTD1 (protein-L-isoaspartate (D-aspartate) O-methyltransferase domain containing 1)
- RBM39 (RNA binding motif protein 39)
- BCAR3 (BCAR3 adaptor protein, NSP family member)
- ARMC8 (armadillo repeat containing 8)
- RARB (retinoic acid receptor beta)
- PRPF8 (pre-mRNA processing factor 8)
- YBX3 (Y-box binding protein 3)
- NUP98 (nucleoporin 98 and 96 precursor)
- PER1 (period circadian regulator 1)
- BCL9L (BCL9 like)
- TSC22D1 (TSC22 domain family member 1)

Decreased expression (100):
VIM, EXT1, LSAMP, ADAMTS6, TPT1, RPS6, DTNA, SAMD3, PRKG1, KIAA1217, PHACTR1, PLEKHA5, ASPH, PBX3, SDCCAG8, TMSB10, KIAA1549L, SMURF2, MYO10, NTM, MAPKAP1, CDH13, SRGAP1, SIPA1L3, SLC8A1,
TRIO, HDAC9, NAP1L1, ANK3, DSCAM, RPL37A, C2CD2, ABL2, RPLP1, CD44, MAP3K20, JMJD1C, RPL35A, CALM1, CALD1, DOCK4, HSP90AA1, RUNX1, TM4SF1, ENKUR, LIMCH1, NAV3, RPS3, NALF1, ACTG1,
MACF1, PTMA, ANTXR2, RPL31, RPS12, CFAP251, FTL, NEDD4L, RASSF8, CSTB, RPS27A, CDK6, RPS8, PTK2, CXCL8, DST, ITGA6, ADAM19, ESM1, WSB1, RPS19, GNAS, ZEB1, GPC6, CAVIN1,
EIF1, YES1, MSR1, SASH1, TPM4, RPLP2, KCNQ5, RPL38, TNNC1, APBB2, ERRFI1, RPL23, BMAL2, RPS24, PGK1, RPS13, HAS2, LIMA1, PTPRK, AKAP12, NSD2, USP34, MMP12, RABGEF1, CDK17
